# Astrocyte-enriched Genes PMID25700174

Organism: Mus musculus
Source: Enrichr library HDSigDB Mouse 2021
Set type: gene signatures collected for Huntington's disease research
Resource: https://www.hdinhd.org/

Genes (211):
Aass, Abcb9, Abhd1, Acadvl, Acot11, Acsbg1, Acsl3, Acsl6, Acss1, Acss2, Adcy2, Add3, Adk, Agl, Agpat3, Agpat5, Ahcyl1, Aifm2, Ak3, Akt2, Aldh7a1, Aldoc, Alpk1, Amer2, Ampd3,
Amt, Arhgef10l, Aspg, Atl2, Atoh8, B3glct, Baalc, Bmp7, Bmpr1a, Bmpr1b, Capn2, Carmil1, Cbr3, Cecr2, Chrdl1, Chst11, Chst2, Ckb, Cldn10, Clybl, Cmbl, Cmya5, Cntfr, Col16a1, Cry2,
Cspg5, Cth, Ctnnbip1, Cyp7b1, Dbx2, Dhrs4, Dhrs7, Dtna, Dtx1, Dzip1l, Elmo2, Elovl2, Epb41l5, Ephx2, Exoc3l4, Eya1, Fabp7, Fam107a, Fam161b, Fam181a, Fam184a, Fam184b, Farp1, Fbrsl1, Fbxo2,
Fgfbp3, Fhit, Fmn2, Frem2, Frmpd1, Fzd10, Fzd8, Fzd9, Gabrg1, Galnt4, Gask1a, Gfap, Gldc, Gli2, Glud1, Gm2a, Gpam, Gpc2, Gpc6, Gstm5, Gykl1, Gys1, H2bc15, Hacd2, Hadhb,
Hdac8, Heph, Hey1, Hif3a, Hsd11b1, Hsdl2, Htra1, Hyal1, Igdcc4, Il33, Ivd, Kcng4, L2hgdh, Lgi4, Lgr4, Lpcat3, Lrig1, Lrp10, Lrp4, Lrrc2, Lrrc8a, Lsamp, Luzp2, Lxn, Mapkapk3,
Marchf2, Mfap3l, Mpv17l2, Muc1, Nadk2, Nat8f6, Ncan, Nckap5, Nim1k, Nphs1, Ntsr2, Oat, Pag1, Pantr1, Paqr7, Paqr8, Pcdhgc3, Pced1b, Pdgfrl, Peli2, Pgm1, Polr3h, Ppp1r14bl, Ppp1r3d, Ppp1r3g,
Prkd1, Proca1, Prxl2a, Rab34, Ranbp3l, Rasa2, Rb1, Rbm20, Rcn2, Relt, Rgma, Rgs20, Rlbp1, Rnf180, Rom1, Scara3, Sdsl, Sesn3, Skida1, Slc12a9, Slc13a3, Slc18b1, Slc1a4, Slc25a20, Slc25a33,
Slc26a6, Slc27a1, Slc30a10, Slc36a2, Slc46a1, Slc6a11, Slc7a11, Slitrk2, Snta1, Spire1, Spry2, Spry4, Src, Stard6, Sycp2, Tfcp2l1, Thbs4, Tlcd5, Tm7sf2, Tmem129, Tmem218, Tmie, Tprkb, Trps1, Ttyh1,
Txndc5, Ubiad1, Ugp2, Usp43, Usp51, Vps26c, Wasf3, Xpr1, Zdhhc18, Zmpste24, Znrf3

Study: PMID:25700174
